Organism: Homo sapiens
Source: Enrichr library LINCS L1000 CRISPR KO Consensus Sigs
Set type: genes differentially expressed after knockdown, knockout, mutation or overexpression of the named gene
Resource: https://maayanlab.cloud/sigcom-lincs/#/Download

Up-regulated or higher (243):
CD200 BCLAF1 CD1E PRKCA NUP160 PAPSS2 ADORA2B KCNN2 UBXN7 SRC SERPINB4 B4GALT6 CAND1 TTC3 ASAP1 USP34 RNFT2 ACTR2 GABRA5 BRIP1 BMP6 GPATCH8 RBM8A SNX10 ABHD17B
CHRNA5 ITSN1 PBX1 SHCBP1 SLC4A4 BICD1 GSAP TMPRSS2 MED14 ID4 ITGA4 ME2 PRKAG2 RPL10 FAR2 CYP7A1 SKA1 ZNF107 PTBP3 DMXL2 MMP12 TMEFF1 RCAN1 PITRM1 SRSF1
DMXL1 U2AF1 WDHD1 NFYA PBX3 PCNX4 SNX1 HIVEP1 GNA13 TAF9B MKI67 CCN2 TARBP1 ID3 YLPM1 PFKP ANP32A PNMA2 USP6NL DAPK1 PRMT1 EIF4B SLC5A6 ARHGEF10 GNAQ
KCNN4 MACF1 RAI14 HNRNPA1 PSAP RHOA KAT6A BHLHE41 IPO5 TFPI2 PLAC8 ATM HLTF NLGN4X MAP2K6 EXOC5 CAPN7 AKAP7 CD14 BNIP2 ASRGL1 ZNF207 SLC39A8 OLR1 CCNA2
PAPPA PTX3 BAMBI HACD3 PDE4B ENO2 FGF2 NBPF10 RBM25 KIF23 SLC25A6 PTCH1 ANP32E CEP70 GRB14 LTA4H SERPINB9 FZD3 VPS13C ST3GAL6 ALDH3A2 UBE2G2 HIP1 CD1D LMNB1
FAM169A ERAP2 NUDT21 MAP3K5 TTF1 GINS3 CEP55 TOMM20 AZIN1 CHEK1 GREB1 SCD MYO5C COBL NNT LRRC59 ADH1B PLCL2 CPM UBA6 KAT7 NETO2 RPGRIP1L COPA ECPAS
BCAT1 HOXA5 MCOLN1 ZMYND11 ANO1 LAMA4 ALDH5A1 IRS2 KIDINS220 BAALC ASCL1 ATR NPR3 DMTF1 AGTPBP1 SMC1A EML4 LPL DLST SMAD4 MATR3 UBR5 HNRNPH3 CENPE CLIP1
GNPTAB FOXJ3 F2R PODXL UPF2 SCYL2 MDFIC TUBB SCAMP1 MINDY2 PLIN3 RFX7 DDX21 DOCK10 SEPHS1 STAG1 FLI1 IVNS1ABP RASA4 EIF2S3 TCAF1 FCN1 FMO2 TOX3 TNPO1
HMGN5 CEACAM6 KIF11 SMCHD1 SLC47A1 RARRES1 SET PRKD1 MANEA DDX3X NRP1 SRP72 POLR3G PLK1 CXCL5 DERL1 CHD9 MCM10 CAPRIN1 XPO7 APPL2 DPYD TLR4 AIDA TMOD3
GPR88 NUP205 MAPK1IP1L ADAM10 SPTBN1 PCYOX1 MEX3D NCK1 KIF14 GPHN ACLY GPM6A RDX LIMD1 SOX11 PRPF31 SATB2 PJA2

Down-regulated or lower (244):
ABAT, ABHD14A, ACVR1, AGRN, AGT, AKR1C1, AKR1C2, AKR1C3, APOA1, APOB, AQP1, ASS1, ATOX1, ATP5F1E, AURKAIP1, BCAM, BCAS1, BCL7B, BGN, C1QA, C2, C3, CADM1, CCL19, CCL20,
CD58, CD74, CDKN1A, CDKN1C, CENPU, CFB, CFH, CHIC2, CHN1, CHN2, CHPF, CKM, CKS2, CLEC3B, CLU, COL16A1, COMT, COQ10B, COX5B, COX7A2, COX7B, COXFA4, CPB1, CRABP1, CRYAB,
CST3, CTSH, CXCL14, CYB5R1, CYBRD1, DBI, DES, DLK1, DNAJA3, DNAJC15, DUSP3, ELF4, ELN, EMID1, ENO3, ENTPD1, EPHA4, F13A1, F3, FBLN2, FGFR2, FGFR3, FILIP1L, FKBP1B, FKBP9,
FLNC, FRZB, FST, FUT8, GATA2, GLRX2, GPNMB, GPR137B, HCFC1R1, HMGCS1, HMOX1, HOPX, HSPA1A, HSPB8, HTATIP2, IFI27, IFI35, IFI6, IFITM1, IGFBP5, IL1R1, INPP4B, IRF7, IRF9, ISG15,
ISYNA1, KLK5, KRT14, KRT17, KRT23, KRT5, KRT6B, LCN2, LDB3, LGALS3, LGALS3BP, LIMA1, LIMS1, LMNA, LMO2, LPAR1, LRRC17, LSM5, LUM, LY6E, LY96, LYPLA2, MAF, MAGEA3, MB,
METTL5, MFAP4, MGP, MICU2, MIF, MINK1, MMADHC, MMP2, MRPL40, MRPL57, MT1E, MT1F, MT1G, MT1H, MT1HL1, MT1M, MT1X, MT2A, MT3, MYBPC1, NIT1, NNMT, NTRK2, NUPR1, OLA1,
OLFML2B, ORAI3, ORC4, ORM1, PANK2, PBXIP1, PCNA, PCP4, PDGFC, PDGFD, PDIA4, PDLIM4, PEG10, PFDN4, PLIN2, PLVAP, POLR1D, PPL, PRDX2, PTGDS, PTGS2, PTN, PXDC1, PYCARD, QPRT,
RAB38, RAMP1, RANBP1, RBP1, RBX1, RGS16, RNASE1, RNF167, RPS27L, RPS4Y1, RTN2, S100A11, S100A2, S100A4, SCAND1, SDC4, SELENOP, SERPINF1, SGCE, SLC30A1, SLC67A1, SLC7A8, SLCO3A1, SLN, SNAI2,
SNAP29, SOCS1, SOD3, SPARCL1, SPINK1, SPON2, SSH3, STAB1, STYXL1, TACSTD2, TAX1BP3, TES, TGFBI, TIMM17B, TIMM8B, TIMP1, TMBIM1, TMEM176A, TMEM176B, TMEM223, TMT1A, TNFAIP6, TNNC2, TNNI2, TNNT1,
TNNT3, TP63, TPPP3, TPSAB1, TPST2, TRIM8, TUBA4A, TXNDC9, TYMS, UCP2, UQCRQ, UROD, VTCN1, VWA1, WBP1L, XCL1, ZBTB16, ZFAND6, ZNF593

Gene list: ZAP70
